# LJP005 BT20 3H-CGP-60474-0.04

Organism: Homo sapiens
Source: Enrichr library LINCS L1000 Chem Pert
Set type: genes differentially expressed after treatment with a drug or compound
Resource: https://clue.io/

Up-regulated or higher (23):
- AK4 (adenylate kinase 4)
- ALCAM (activated leukocyte cell adhesion molecule)
- BEX3 (brain expressed X-linked 3)
- CD164 (CD164 molecule)
- ENO1 (enolase 1)
- GPM6A (glycoprotein M6A)
- HOPX (HOP homeobox)
- IGFBP2 (insulin like growth factor binding protein 2)
- ITM2A (integral membrane protein 2A)
- KCNJ2 (potassium inwardly rectifying channel subfamily J member 2)
- LCP1 (lymphocyte cytosolic protein 1)
- MACF1 (microtubule actin crosslinking factor 1)
- MUC16 (mucin 16, cell surface associated)
- NLRP2 (NLR family pyrin domain containing 2)
- PAPSS1 (3'-phosphoadenosine 5'-phosphosulfate synthase 1)
- PBX3 (PBX homeobox 3)
- PGK1 (phosphoglycerate kinase 1)
- PRKCB (protein kinase C beta)
- S100A4 (S100 calcium binding protein A4)
- SCGB2A1 (secretoglobin family 2A member 1)
- SPINK2 (serine peptidase inhibitor Kazal type 2)
- STEAP1 (STEAP family member 1)
- TSPAN8 (tetraspanin 8)

Down-regulated or lower (34):
FZD7 DNAJB1 TRPS1 CDCA4 CDC25A NFIL3 NUP98 HMGCS1 CD24 FOXO1 MIR22HG EIF5 FABP7 HERPUD1 CHD1 HMOX1 IER3 PFKFB3 TMEM255A WTAP XBP1 LCN2 CDKN1A TIPARP LXN
BAMBI LTF NRIP1 LYZ GREB1 ESR1 CEBPZ NR2F2 CBR3
